Gene list: sisomicin-4014
Species: Homo sapiens
Database: Harmonizome dataset CMAP Signatures of Differentially Expressed Genes for Small Molecules
Set type: small molecule perturbation
Association: gene-small molecule associations by differential expression of gene following small molecule perturbation
Measurement: gene expression by microarray

Increased expression (100):
ABCC6, AKAP5, ALDH3B1, ALPK3, APC, APOM, ARHGAP1, ARHGAP15, ARHGAP26, BCL2L11, BHMT2, C1orf54, CA5B, CACNB1, CASP8, CBS, CDC42, CEACAM4, CFAP68, CLCN4, COBL, COL16A1, CYP1A1, CYP24A1, DGKE,
DIO3, DLC1, DLX2, DOCK10, DPF3, DTNB, EGR1, ENTPD4, EPHA1, EXD3, GAL3ST4, GLG1, GRIA3, GRM7, IDI2-AS1, IL5RA, INO80D, KLF13, LINC00115, LLPH, LOXL2, LRP4, MARS1, MBD2, MMP16,
MUC2, NEU3, NF1, NPTX1, PAFAH2, PCDH1, PDCD2, PDE2A, PDPR, PER2, PIK3IP1, PKD2L2, POU4F2, PPP1R14D, QTGAL, RAB31, RASAL1, RB1, REC8, RGS14, RHOBTB3, RNF39, RNGTT, RRP12, SAMD4A,
SCD, SDF4, SHMT1, SIGLEC6, SIT1, SLC5A1, SLC6A6, SLCO1C1, SMAD4, SMG1, SPIDR, TADA2A, TEX13A, THBD, TMEM63A, TNPO2, TRMT44, TSPAN1, TSPAN8, URB1, VARS1, VPS50, WNK1, ZFPL1, ZNF552

Decreased expression (94):
ABCB8, AGMAT, ALOX15B, ALPK1, ARHGAP22, ATAD5, AXIN1, B3GNT3, BFSP1, BMP15, BST1, CA9, CABYR, CASZ1, CCNO, CD70, CENPO, CIDEB, COG4, CRMP1, CTSK, CYP27A1, DBF4B, DCAF13, DNAH17,
DNM3, ENOX1, EPN1, EYA3, FAM110B, FARP2, GJA9, GNA14, GNL3LP1, GRM4, H2AC14, H2AC18, H3C2, H3C3, HSD17B8, IFIT2, IL1RAPL2, IRF2BP1, ITGB7, KCTD17, KHDRBS2, KLHL28, LATS1, LIME1, LINC00260,
LINC00597, LRRC15, MAP3K7CL, MMP10, MNMIP1, MRNIP, MTSS2, MYO1F, NKX3-2, NOL12, PLBD1, PLCG2, PMCHL1, POLL, POMT2, PRB3, PRSS53, RNF126P1, RPRM, S100A3, SAYSD1, SCGB2A2, SECISBP2, SH3GLB2, SLAMF7,
SLC18A2, SLC25A40, SLC6A9, SND1-IT1, STAB2, STARD3, SULT1B1, TAOK1, TBC1D17, TSNAXIP1, TTLL1, VGLL3, ZCWPW1, ZNF222, ZNF268, ZNF37BP, ZNF480, ZNF667, ZXDB
